Organism: Rattus norvegicus
Source: Enrichr library DrugMatrix
Set type: genes differentially expressed in rat or human cells and tissues after a compound
Resource: https://ntp.niehs.nih.gov/drugmatrix/

Up-regulated or higher (295):
Rassf4, Snrpel1, Cxcl9, Scamp2, Fem1b, Dnajc9, Nop53, Pyroxd2, Skap2, Cfl1, Ehd4, Ube2b, Fgl2, Unc93b1, Csrp1, Ndufs7, Ctss, Tln1, Laptm5, Manba, Ppp1r18, Cxcl11, Ywhah, Mgp, Chd1l,
Arrb2, Hmga2, Gpx3, Ssr2, Apoe, Npc2, Galnt2, Pabir1, Psmg1, Psmd11, Mrfap1, Rps20, Rps10, Gng2, Sf3b2, Snx5, Tyrobp, Cxxc5, Cnppd1, Sostdc1, P4hb, Cops9, P2ry6, Tpt1, Txn1,
Cp, Sh3bgrl3, Tst, Trappc2l, Psma5, Arf4, Fermt3, Myo9b, Cdc42, Ctdsp1, Glmp, Clec4a, Pan3, Slco2b1, Xylb, Aph1a, S100a4, Pgk1, Pik3cd, Ldha, Trim28, Faap24, Snx3, Ostf1, Rpsa,
Calm3, Tagln2, Rhog, Rab11a, Rps8, LOC100910973, Gngt2, Rack1, Cd63, Rab8b, Ap2m1, Prc1, Eif4e2, Cops4, Alx1, Haus4, Sub1, RGD1561181, Adora3, Hck, Banf1, Mrpl17, Tmem50a, Il18, Rpl12,
Adam15, Myh9, Hmgb2, Tuba1b, Cotl1, Tprg1l, Vim, Nedd8, Gusb, Flna, Cdkn2c, Lage3, Bri3, Lcn2, Psmb9, Sod2, Pnp, Smad5, Clec4a3, Ppp1r9b, Nherf1, Il1b, Akr1a1, Macroh2a1, Ctbp1,
Dnpep, Tspan3, Vdr, Polr2g, Hnrnpa1, Aif1, Naaa, Fcgr3a, RT1-DMb, Exosc4, Rpl6, Pgap2, Tgm2, Ctsz, Plau, Rps19, Pgam1, Phb2, Plcg1, Cyp2e1, Selenop, Capn15, Igfbp5, Slc7a12, Bzw1,
Tubb5, Gpnmb, Cd53, Tmem134, Srrm2, Psmd2, Spp2, Dpp7, Ranbp1, Spp1, Grn, Selenow, Lyz2, Tmem14c, Serping1, Slc25a10, Arpc1b, Tbc1d2b, Bsg, Arap1, Gmfg, Gda, Psma1, Cib1, Gabarap,
Apobec1, Lig1, Marcks, Ly86, Capg, Rpl23, Hprt1, Sec11a, Maf, Uap1l1, Dennd5a, C2, Bcas2, Dock8, Fhl2, Npm1, Fcgr1a, Akt1, Sptbn1, Evi2a, Acsm2, Atp5mc2, Rps3a, Tmem176a, Septin9,
Septin4, Sparc, Adgre5, Hspa4, Epcam, Ppp2r1b, Rps6, Eln, C3, Cmtm7, Rpl39, Znrf1, Ghdc, Cd37, Wbp2, Stmp1, Psme2, Psmb10, Scarb1, Ccl5, Stmn1, B3galnt1, Ivns1abp, Slc37a4, Galnt11,
Popdc2, Ibsp, Use1, Micos10, Pttg1ip, Mtarc2, Chd4, Tmed10, Sert1, Lgals3bp, Gamt, Raly, Dek, Hnrnpk, Psme1, Nek7, Dapk1, Stk10, Etnk1, Ada, Get4, Wipf1, LOC498277, C1qa, Uba2,
Tns1, Ddx6, Il2rg, Fkbp1a, Emc10, Hip1, Col6a1, Rps11, Pklr, Rtl8a, Prex1, Nlgn2, Thada, Coro1b, Arhgdib, Abi1, Cd14, Snw1, Plbd2, Rps15, Ldhal1, Sgta, Glycam1, Psmb7, Rpl10a,
Glod5, Pdia3, Pla1a, Ptpn6, Pmm2, Rpl10, Serp1, Swi5, Col4a1, Rrm1, C1qc, Psma6, C1qb, Mrps5, HIST1H4B, Tpm4, Ucp2, Itgb2, Cnpy3, Lcp1

Down-regulated or lower (305):
Slc19a1, Fmo3, Anp32a, Ccni, Rbp1, S100a1, Ldhd, Ifrd1, Fuom, Tfrc, Odc1, Atf3, Irak1, Per1, Luc7l2, Chmp5, Tff3, Klf9, Lias, Crat, Pdcd2, G0s2, Acadvl, Cycs, Mcrip2,
Mesd, Atp5mc3, Cyb5a, Ndfip1, Ndufb11, Atp5pb, Lrpap1, Gnmt, Tbca, Pfdn5, Arpc1a, Ppfia4, Prph, Slc17a5, Crym, Krt7, Acaa2, Anpep, Ehhadh, Atp5mf, Cmbl, Herpud1, Mpc1, Gars1, Dynll2,
Psmb4, Bdh2, Upb1, Nat8f3, Rexo2, Msrb1, Eef1b2, Depp1, Mccc1, Mrpl28, Iah1, Mlycd, Cisd1, Klk1b3, Nfib, Pck1, Camk2n1, Ccng1, Ccn2, Cox19, Prodh2, Cx3cl1, Bkgd, Calml4, Pacc1,
RGD1564906, Lamtor2, Acat1, Dao, Bnip3l, Akr7a3, Dcxr, Gc, Psat1, Fos, Mif, Atp1b1, Ubl3, Prdx1, Scoc, Emc3, Ctsl, Auh, Gstt3, Cryz, Adh1c, Pgcka1, Aadat, Pah, Haao,
Rpl35a, Pgrmc1, UGT1A6, Slc25a33, Eci3, Mcee, Atp6v0e2, Pth2r, Pccb, Gnpnat1, Bex3, LOC302085, Scnm1, Aldh6a1, Atp5f1a, Espn, Gatm, Cela1, Eps8, Hnrnpf, Slc22a1, Tnfrsf12a, Fxyd2, Rpl29, Abhd17c,
Acaa1b, Agxt2, Ldhb, Lhpp, Nptxr, Cd74, Ankrd13c, Coa5, Cndp1, Slco1a1, Atp5mc1, Rab17, Calb1, Tmem205, Sult1c2a, LOC103690178, Mrps35, Pcca, Gstt1, G6pc1, Dio1, Ddc, Rab29, Defb1, Ndufv2,
Ier2, Gbe1, Rps17, Cxcl10, Dpys, Zdhhc16, Fbp1, Ndufb8, Acsl3, Retsat, Abcb6, Tmlhe, Chchd3, Gstm1, Gsta3, Slc22a18, Ndufa10l1, Ncbp1, Lypla1, Enpep, Tsc22d1, Slc39a8, Tm9sf2, Klc4, Pef1, Osgin1,
Hadhb, Nme2, Kank1, Tmem183a, Ggh, Tmem252, Fam20c, Mdh2, Amfr, Ndufs2, Atp5po, Ndufb7, Tsen15, Park7, Atp5f1c, Nipsnap1, Lactb2, Ndufb5, Sorbs1, Hsd17b10, Slc22a12, Zfp36, Tsku, Sod1, Sdc2,
Pxmp2, Rhoa, Rida, Gsta2, Khk, Sccpdh, Gclc, Nme1, Cth, Igfbp3, Psma2, Comt, Hspa8, Nrep, Tmem150a, Col4a5, Grhpr, Adi1, Slc25a4, Ugdh, Ppcs, Galm, Tpm2, Ndufa3, Thap4,
Kmo, Babam2, Mrpl43, Umod, Acadm, Jun, Nupr1, Cox7b, Slc25a30, Lamp1, Cisd3, LOC690109, Pxmp4, Ubqln1, Rnf139, Hspa5, Ivd, Ppp2cb, Mrpl16, Akr1b1, Isyna1, Alas2, Sertad1, Dync1li2, Bloc1s2,
Fth1, Gadd45a, Slc4a4, Gstp1, Timm21, Klf6, Gdi2, L3hypdh, Gclm, Cryab, Tmbim6, Acadl, Kcna2, Uqcrc2, Uqcrh, Grpel1, Bpnt1, Suclg1, Etfb, Fbxw5, Nudt4, C18h18orf32, Plac8, Palm2akap2, Lrp2,
Papss2, Decr1, Acox1, Pnrc1, Nit1, Apoo, Cltrn, Dnaja2, Btg2, Slc25a25, H1f0, Itprid2, Hibadh, Dus1l, Nop10, Apcs, RT1-Da, Trappc1, Rnls, Idh3g, Aifm1, Gtf2h5, Hspe1, Me1, Aspa,
Echdc2, St3gal6, Glyatl2, Echs1

Set: Lipopolysaccharide E. Coli O55:B5-1.25 mg/kg in Saline-Rat-Kidney-3d
